BRD-K08881846
Homo sapiens, Harmonizome dataset LINCS L1000 CMAP Chemical Perturbation Consensus Signatures

Set type: small molecule perturbation
Association: gene-small molecule associations by differential expression of gene following small molecule perturbation
Measurement: gene expression by L1000 assay

Increased expression (309):
MSRA, ADGRA3, SLC22A6, CDH3, SCNN1B, HAO2, KL, CUBN, PYCR1, DKK4, FN3K, KRT15, TRH, UMOD, SLC22A2, GALNT14, PGLYRP1, SLC22A8, SLC5A2, GRM1, SAA3P, CALML3, SLC22A17, SLC5A12, TSPO2,
PDE1B, DPYS, PTN, CADM3, NAT8B, ADGRL3, TRMT9B, CD74, SLC18A3, SLC12A1, CAPN11, EIPR1, ETNK2, SCTR, G6PC3, KHK, DNAAF8, P2RX1, ACSF2, ETV1, SLC47A1, AGPAT5, GIPR, LMO2, E2F4,
FZD8, SLC13A3, MMP16, FAT2, SLC22A11, PRLH, LRRN2, CDIP1, LGMN, ALDH8A1, SHCBP1, P2RY2, EHD3, S1PR2, TK1, HSPA4L, POU4F1, CD177, GLYAT, KIR3DL1, FMO1, KCNJ1, LSAMP, BARX1, CRYAA,
KRT31, GUF1, JAG2, SLC7A2, TNFRSF10C, SPAM1, SLC26A4, RAP2B, GAB1, RNF208, SHH, KCNG2, JMJD7, GIPC1, OR2F2, AMBN, PTH1R, ADAMTS7, CLCNKB, KIAA1549L, TECR, CHAD, MYH15, PVT1, IGLL1,
PCDHGA9, NUP188, ELP3, AKAP3, SRGAP3, NYX, ART4, KSR1, GNG7, GAD1, EN2, VWA7, SHBG, CLN6, MYBPH, SNCAIP, TRO, NEDD4L, GPRC5D, MRM1, SLC13A1, FMO4, TECTA, SHB, ICOSLG,
UGGT1, HAAO, S1PR5, FRAS1, ZNF839, AQP7, ANKRD34C, PLBD1, BHMT2, FGF3, ASPSCR1, SLCO4C1, HMGA2, ABCC6, CRNN, RALYL, ESRRB, ACO1, LOC730101, ALDH4A1, M6PR, GATA1, AOC1, HIC1, TSPAN32,
B4GALNT1, KCNQ4, XRCC1, DYNLL1, NENF, CDH16, AGAP2, MGAT5, CADPS2, ADAMTS3, SEMA6B, SPRY4, JPH2, TACSTD2, TBX4, SOD3, FAM90A1, LILRA2, ADRB2, MAGEC2, ATP5MC1, MRPL36, SNX7, ROS1, PARM1,
EIF5A2, NELL1, TSKS, TRPM3, USP2, STYK1, MCTP1, FHIT, TP73, WDR91, FXYD5, RSU1, FTCD, KIFC3, BHMT, GPR135, GPR88, ADAM23, USP14, PUM3, NPHS2, RGS12, ICAM5, LRPPRC, CCNJ,
CORO2B, ZNF204P, CYTL1, AKAP5, ARSB, SEMA7A, DENND1A, SLC38A12, SLC9A5, LHX5, SLC6A3, CA5A, ACSM3, GPHN, NECTIN1, TMEM121, TGFA, C11orf21, GLS2, PTDSS1, WSCD1, CYP2J2, KIF26B, SLC4A4, BBOX1,
CC2D2B, RMND1, TM7SF3, TNMD, FES, INO80D, PRSS22, CMA1, APOL5, THOP1, S100A3, SCN1A, BMP8B, P2RX4, CD244, TEX28, OLIG2, INSRR, NUFIP1, GLCE, EPHA5, CD83, CRYBB3, GABRA6, FUT6,
PPIC, THNSL2, SUOX, RFX1, UXS1, MUC1, GRIA4, GGTLC1, KLF3-AS1, LIM2, S100B, PYGO1, SEMA4F, B3GNT4, KRT5, OPRD1, PKD2L1, PRAMEF10, ADM2, TAF9B, TSSK1B, STK32B, GMEB1, CAMK1, UBA7,
FRMD4A, TNN, CFI, PSTPIP2, RNASET2, CALB2, GNAT3, PLCH2, VPREB3, NCS1, GABBR2, SLC26A1, EXTL1, GJC2, FAM124B, SERPINA6, HIBCH, MOS, MTNAP1, NMT2, DUS2, SCGB1A1, ZNF771, POP4, IL18BP,
PAX1, TMPRSS6, APOM, BLVRA, CAMP, LYL1, TRAM2, ALOX12, C1orf115

Decreased expression (190):
SH2D1A, CHGB, CBLB, RIMBP2, ARHGAP26, TMEM50A, CD3G, PHOX2B, CHGA, NEK7, GLUD1, HAND2-AS1, CD2, TM4SF4, EOLA2-DT, ICOS, PRKCA, ADAM12, LBH, RPL19, PHF21A, TMPRSS4, COL1A1, IL15, STX2,
HEPH, PSG2, TCAF1, MZF1, CD3D, EPS15, ULK1, ZNF3, HOXC6, GGPS1, WSB2, TRAT1, SLC25A46, SMPD3, BRD1, PSG7, FYN, PDE4DIP, HOXC4, DAPK1, TAF4, CD2AP, PANK3, TOX3, KHDC4,
WASL, CYP3A5, CD3E, ZNHIT1, MX2, CEBPB, SYNC, PSG3, NKAPD1, DCUN1D2, CEP72, ATG13, GREM1, MFAP5, RPS16, AADAC, DNAJC24, MAB21L2, NSG2, ZNF506, CCN5, SGCG, HMGXB4, MFAP3, HLTF,
CSNK1A1, HIGD2A, RAB5A, CHIC2, CCL11, PSG4, MXI1, FBXL7, CCSER2, HIF1A, LINC01260, AHI1, PRCC, DCN, DIAPH2, PDCD4, APOL2, LUM, TUT7, DRC9, CCR7, PTPN22, EPHB6, TLE4, LCE2B,
CUL4B, SIRT1, LMCD1, MEAF6, SNHG32, CALU, PTPRC, N4BP1, CPSF7, TNFSF13, GFPT2, NSUN5P1, GLUD2, AZI2, SLC18A1, ZNF217, DBH, TAF7, ADCY2, CNOT6, FBXW11, RBM41, PRKAB2, HBP1, CXCL9,
MYRF, MISP, BBIP1, PDS5A, CAMK2N1, DSC2, BCOR, GRAMD2B, TNRC6B, APOBEC1, MYO1E, HIVEP2, KIAA0930, BICD1, GRAP2, MN1, BBS4, HAND1, BMAL1, ITGB8, NPTX2, DCLK1, SPIB, BCL11B, COL5A1,
RACK1, PPIEL, RUBCNL, GOLGA4, MID1IP1, DSE, NR1H3, TDG, CORO2A, ARAP2, MNT, LCK, LGR4, RPS19, C1S, KPLCE, RRAS2, FBXO42, CLIP3, RORA, GREB1L, NSUN5, GRK5, PTPRR, NPY,
GPR183, DESI1, OSR2, RASA4, APOL6, POPDC3, DSP, PARVA, ST6GALNAC5, LTB, PDZRN3, ENC1, EGLN3, SLC1A2, CLEC2D
